Gene list: Harringtonine_COLO 205
Species: Homo sapiens
Database: Harmonizome dataset Tahoe Therapeutics Tahoe 100M Perturbation Atlas
Description: Harringtonine perturbation in COLO 205 cell line (Tahoe Therapeutics)
Set type: drug perturbation
Association: gene-drug perturbation associations by differential expression of gene following drug perturbation
Measurement: gene expression by RNA-seq

Increased expression (100):
SQSTM1, EGR1, JUN, GULP1, PPP1R15A, KLF10, SETX, BCLAF1, ZNF292, DCBLD2, ANKRD10, FAT1, SPAG9, FNIP2, EIF4G2, MAP4K4, NR1D1, FNIP1, H1-0, DSCAM, SFPQ, FAF1, RAB7A, PER1, CXCL8,
MAD1L1, H3-3B, SPTBN1, TNFAIP3, SLC20A1, CYP3A5, PHLDA1, HDAC9, RSRC2, KLF6, TOP1, HIVEP2, DUSP10, HMGCS1, BRD2, INTS6, CRYM, AGPAT5, LMO7, MGAT5, BIRC3, HNRNPC, DST, IRS2, RESF1,
GLS2, CAMTA1, CAMK2D, MCTP1, TRA2B, SNX9, SMAD3, SLC25A25, KDM6B, SPNS2, HNRNPA2B1, ZSWIM6, EEF2, DDX5, ZC3H11A, IGF2R, TEX14, DDIT3, ARRDC4, NFKB1, NEDD4L, SON, ZFP36, MAPK6, EIF3A,
TSC22D1, SPTAN1, COL17A1, PER3, SEC23B, MYH9, TPP2, AGO2, KDM6A, AKAP13, IER3, FOSL2, BHLHE41, SOX9, PACSIN2, DAAM1, SREK1, PPP6R3, RNF103-CHMP3, SLC3A2, ARIH1, SAMD4A, GOLGA4, COMMD10, ASAP1

Decreased expression (100):
B2M, TPT1, LCN2, GAPDH, ZMYND8, BTBD9, HSP90B1, HLA-B, EPSTI1, PTMA, FTL, NDRG1, NCKAP5, IFI6, MBNL2, RPL35A, N4BP2L2, MT2A, GFPT1, TMSB10, RAD51B, C6orf132, ELF3, ERO1A, EGLN3,
GCC2, PATJ, LPP, PGK1, PHF3, PARP14, GCLC, RPLP1, HSPA5, SAMD12, PKM, RPS19, ZBTB20, SYNE2, ENO1, P4HA1, SNTB1, RPL34, RNF213, NT5C3A, SLC38A1, RPL12, TMPRSS4, ZKSCAN1, FOXP1,
PARP4, RPL11, EPCAM, DHRS3, LRBA, S100A10, UBR2, IFNGR1, RPS6, RRBP1, RPL19, MEIS2, TRERF1, MPHOSPH8, GPRC5A, MUC13, MUC20, PLOD2, RPL23, ERC2, XAF1, PAN3, RPS8, RNF149, APOL1,
RPS24, STS, NPEPPS, EXT1, DSTN, HLA-E, PRELID2, TSHZ2, CALR, SCD, IFI27, MT1X, PTGR1, MINDY2, ANXA4, RPL31, LYZ, AP3B1, SSH2, RPL37, TBC1D22A, VDAC1, TMC5, RALGAPA2, P4HB
